Silenced gene: KLK6
Species: Homo sapiens
Database: CM4AI KOLF21J CRISPRi Gene Perturbation Atlas, Harmonizome

Up-regulated genes (225):
ABCA4, ACY3, ACYP1, ADAP2, ADGRE1, ADRA1B, AIMP2, AKIRIN1, ALOX15, ANKRD13B, ANKRD30A, ANXA1, APOBEC3G, APOL5, ARSH, AVPR2, BFSP2, BLTP1, BTG4, C10orf67, C11orf87, C3AR1, C3orf22, C4orf50, C9orf43,
CA5A, CABP7, CACNB2, CALHM3, CAPN2, CASP4, CCDC116, CCDC137, CCDC198, CCDC83, CCDC92, CDX1, CEACAM1, CFAP74, CFI, CIRSR, CLRN2, CNFN, CNOT12, COX4I2, CRISPLD1, CRYBB3, CRYGB, CSAG3, CSF1R,
CSF3R, CST1, CST11, CTXN2, CYP2C19, CYP2E1, CYP4B1, DAW1, DBH, DLX4, DMBX1, DNASE1L3, DSG1, DUSP29, DYNC1LI1, DYNLT2B, EGLN2, ERICH6, FAM221B, FAM3A, FER, FGR, FKBP7, FNDC8, FOXR1,
GABRD, GARIN1A, GATA6, GHRH, GIPC3, GK3, GLUD2, GOLGA6D, GOLGA7B, GPR75, GRAP, GRIK5, GSC, H1-6, H3-5, HAMP, HBZ, HGD, HSPA4L, HSPB6, HVCN1, IRAK1BP1, IRX5, IZUMO4, KCNA7,
KCNN1, KCNS1, KLF1, KLHL6, KLK14, KRT16, KRT86, LCN12, LCN8, LCP2, LGALS2, LMOD3, LRRC14, LRRC73, LYVE1, LYZ, MAP1LC3C, MAP3K8, MCHR2, MIA, MRC1, MS4A4A, MYBPHL, NANOS3, NAT14,
NFILZ, NLRP5, NOD2, NOG, NRROS, NTMT2, NYAP2, OAS3, OLIG3, OR10A4, OR2A1, OR5A1, OR8D4, PARP9, PER2, PGR, PKD2L1, PLAAT4, PMFBP1, POLN, POLR1D, POU3F3, PPA2, PRDM9, PRR15L,
PRTN3, PSEN1, PSKH2, PSMA8, PTTG1, RGL1, RGP1, RGS4, RHOXF1, RNF183, RNF227, RTBDN, RTEL1, S100A9, SAMD5, SBK3, SELENOI, SIDT1, SLC22A9, SLC25A43, SLC25A45, SLC4A1, SLC5A7, SLC6A17, SNRPA1,
SOSTDC1, SPATS1, SPCS1, SPEGNB, SPINK4, SRD5A2, ST18, STAG3, SUSD4, SYCP2, SYF2, SYNC, SYT14, TAF7L, TBC1D10C, TBXA2R, TCAP, TCN1, TDRD3, TEKT5, TGM6, THSD8, TLR7, TMC2, TMEM204,
TMEM208, TMEM233, TMEM275, TMEM45B, TMEM8B, TPBGL, TRAPPC11, TTC36, TTLL9, UBXN4, UCMA, VAX2, VGLL1, VIPAS39, WDR11, WFDC1, WNT9B, XCR1, XKR5, XKR8, XPNPEP2, ZFP57, ZNF385C, ZNF519, ZPBP
